trichostatin A-5231
Homo sapiens, Harmonizome dataset CMAP Signatures of Differentially Expressed Genes for Small Molecules

Set type: small molecule perturbation
Association: gene-small molecule associations by differential expression of gene following small molecule perturbation
Measurement: gene expression by microarray

Increased expression (98):
ELOVL4, AHNAK2, WDR19, ZBTB18, NAP1L3, GFPT2, SERPINE2, SORBS1, TMSB15A, OTULINL, PDE4DIP, CYLD, SLC17A7, DNAI7, RND1, CYP4F2, CDH18, OASL, DPYSL4, WIPI1, SERPINB9, NXN, ACSBG1, PARP16, RTN2,
RGS2, SYT11, MAPRE2, CCNA1, NES, SH3GL3, CLGN, EFNB3, NEAT1, ADD3, CRISPLD2, HBEGF, CAVIN1, DHRS2, TIMP3, GEM, DIXDC1, HEY1, HSPA2, FSCN1, HSD17B11, ZCCHC24, RPL3L, RALGPS1, SLC30A3,
ZDHHC11, ST3GAL5, LIMA1, SAT1, PKNOX2, FOS, SIRT4, MMD, STXBP1, CYP46A1, MAP1B, GTF2B, FKBP1B, ALDOC, GLRX, RGL1, GRK5, RAI2, SELENOP, ZNF10, ARMCX2, DNAJC12, PIK3CD, CXADR, PMEL,
CCN2, KIF5C, BAIAP3, RUNDC3B, WDR47, GRAMD1C, NPC1, SERPINI1, CDKN2D, MCOLN1, GLDC, SERPINB5, ULBP2, TUFT1, IRF7, FYN, TENT5C, PADI3, PRPH, PLK3, CEP112, EGR1, ZNF204P

Decreased expression (100):
- TSKU (tsukushi, small leucine rich proteoglycan)
- ZHX2 (zinc fingers and homeoboxes 2)
- ADNP (activity dependent neuroprotector homeobox)
- FOXA1 (forkhead box A1)
- SLC6A14 (solute carrier family 6 member 14)
- FAIM (Fas apoptotic inhibitory molecule)
- TRIB1 (tribbles pseudokinase 1)
- XBP1 (X-box binding protein 1)
- TCERG1 (transcription elongation regulator 1)
- AKAP8 (A-kinase anchoring protein 8)
- UBTF (upstream binding transcription factor)
- ZMIZ1 (zinc finger MIZ-type containing 1)
- BCAR3 (BCAR3 adaptor protein, NSP family member)
- ZNF787 (zinc finger protein 787)
- VPS54 (VPS54 subunit of GARP complex)
- TGFBRAP1 (transforming growth factor beta receptor associated protein 1)
- CCND1 (cyclin D1)
- HIRIP3 (HIRA interacting protein 3)
- CISH (cytokine inducible SH2 containing protein)
- SETD1B (SET domain containing 1B, histone lysine methyltransferase)
- LY6G5C (lymphocyte antigen 6 family member G5C)
- PPP4R3B (protein phosphatase 4 regulatory subunit 3B)
- SUV39H1 (SUV39H1 histone lysine methyltransferase)
- EGR3 (early growth response 3)
- TGIF1 (TGFB induced factor homeobox 1)
- BRINP3 (BMP/retinoic acid inducible neural specific 3)
- MYC (MYC proto-oncogene, bHLH transcription factor)
- METTL8 (methyltransferase 8, tRNA N3-cytidine)
- ACIN1 (apoptotic chromatin condensation inducer 1)
- MSL1 (MSL complex subunit 1)
- FJX1 (four-jointed box kinase 1)
- CHMP6 (charged multivesicular body protein 6)
- ARHGEF5 (Rho guanine nucleotide exchange factor 5)
- IRX5 (iroquois homeobox 5)
- SREK1 (splicing regulatory glutamic acid and lysine rich protein 1)
- SMYD5 (SMYD family member 5)
- CTDSP1 (CTD small phosphatase 1)
- SNHG20 (small nucleolar RNA host gene 20)
- PPRC1 (PPARG related coactivator 1)
- LMNB1 (lamin B1)
- SRSF4 (serine and arginine rich splicing factor 4)
- TNFRSF1A (TNF receptor superfamily member 1A)
- YJU2 (YJU2 splicing factor homolog)
- YAP1 (Yes1 associated transcriptional regulator)
- SEMA4C (semaphorin 4C)
- WDR74 (WD repeat domain 74)
- TMEM268 (transmembrane protein 268)
- ZIC1 (Zic family zinc finger 1)
- CUL1 (cullin 1)
- CIAO3 (cytosolic iron-sulfur assembly component 3)
- LAMA5 (laminin subunit alpha 5)
- TRIB3 (tribbles pseudokinase 3)
- TNS3 (tensin 3)
- AP5S1 (adaptor related protein complex 5 subunit sigma 1)
- TRIM8 (tripartite motif containing 8)
- HMGXB4 (HMG-box containing 4)
- IRS1 (insulin receptor substrate 1)
- PUS1 (pseudouridine synthase 1)
- FAM30A (family with sequence similarity 30 member A)
- P2RY6 (pyrimidinergic receptor P2Y6)
- TLCD3A (TLC domain containing 3A)
- PRR15L (proline rich 15 like)
- SMAD7 (SMAD family member 7)
- KAT2A (lysine acetyltransferase 2A)
- IRX4 (iroquois homeobox 4)
- INHBB (inhibin subunit beta B)
- CBFA2T3 (CBFA2/RUNX1 partner transcriptional co-repressor 3)
- ACKR3 (atypical chemokine receptor 3)
- GATA3 (GATA binding protein 3)
- RASGRP1 (RAS guanyl releasing protein 1)
- CTCF (CCCTC-binding factor)
- SFMBT1 (Scm like with four mbt domains 1)
- EOGT (EGF domain specific O-linked N-acetylglucosamine transferase)
- BCL11B (BCL11 transcription factor B)
- ARHGEF16 (Rho guanine nucleotide exchange factor 16)
- FOXC1 (forkhead box C1)
- RPRD2 (regulation of nuclear pre-mRNA domain containing 2)
- GABPB1 (GA binding protein transcription factor subunit beta 1)
- TMEM223 (transmembrane protein 223)
- NRIP1 (nuclear receptor interacting protein 1)
- TRIM16 (tripartite motif containing 16)
- SH2D4A (SH2 domain containing 4A)
- UBL4A (ubiquitin like 4A)
- MEPCE (methylphosphate capping enzyme)
- COIL (coilin)
- KEAP1 (kelch like ECH associated protein 1)
- DKK1 (dickkopf Wnt signaling pathway inhibitor 1)
- ZNF692 (zinc finger protein 692)
- STC2 (stanniocalcin 2)
- KBTBD4 (kelch repeat and BTB domain containing 4)
- MCM9 (minichromosome maintenance 9 homologous recombination repair factor)
- ZBED1 (zinc finger BED-type containing 1)
- POGK (pogo transposable element derived with KRAB domain)
- ELF4 (E74 like ETS transcription factor 4)
- EFNA1 (ephrin A1)
- AMIGO2 (adhesion molecule with Ig like domain 2)
- ERBIN (erbb2 interacting protein)
- CDKN1B (cyclin dependent kinase inhibitor 1B)
- PHLDA3 (pleckstrin homology like domain family A member 3)
- E2F8 (E2F transcription factor 8)
